SA-243423
Homo sapiens, Harmonizome dataset LINCS L1000 CMAP Chemical Perturbation Consensus Signatures

Set type: small molecule perturbation
Association: gene-small molecule associations by differential expression of gene following small molecule perturbation
Measurement: gene expression by L1000 assay

Decreased expression (1):
TCEA2
